# CPC004 VCAP 6H-indirubin-3?-monoxime-10.0

Organism: Homo sapiens
Source: Enrichr library LINCS L1000 Chem Pert
Set type: genes differentially expressed after treatment with a drug or compound
Resource: https://clue.io/

Up-regulated or higher (12):
KLK13 HTR2C PHC1 ARHGAP28 RAB15 ACSF2 ADCY2 TNFRSF21 GGCX ZNF83 MNAT1 WASHC3

Down-regulated or lower (26):
BCKDHB, LAMC3, DCLK1, PPARD, CD84, KDSR, SNHG20, CTTN, NOSIP, AP3S2, CDC5L, AP2S1, GPER1, WASF3, NUP210, CDKN2A, ANKRA2, ETS2, HESX1, CTSE, ARRB2, IKBKB, CA5BP1, C2CD2, FMO5,
PLEKHM1
